HIF1A MUT MOUSE GSE1321 CREEDSID GENE 791 DOWN
Mus musculus (genes given as human orthologs), ChEA3 benchmark signatures

Content: genes that go down after a single transcription factor is knocked out, knocked down or overexpressed (GEO study)

Genes (101):
ARHGDIA LRG1 MT3 PABPC1 RPLP0 BRI3 LCN2 LSR HSPD1 UQCRQ PRDX1 PPIA CDO1 TLE5 SPRR1A RPL37 EEF2 BSG ATF5 HSP90AA1 PPP1R14B RPS2 RPS3 BAK1 FBP1
SWI5 TMEM259 SPRR1B DXO RPL19 DNAAF10 APOA1 MBD1 TSPO STARD10 CEBPB SLC25A10 EEF1A1 CD99 RPL28 AKR1A1 MT2A TUBA1B NDUFA13 ALB JUP RBP4 CCT7 PSMB2 TINAGL1
TMSB10 PTMA TMSB4X ARF1 CDKN1A CFL1 VTN GSTM1 HNRNPL FTH1 ADK HSP90AB1 PRDX5 TPM1 RPL41 GNB2 MT1A ARPC4 GSTM3 RPL21 SCP2 HP MAN2C1 KRT8 PRDX6
PTMS PGAM1 TRIM28 APOE APOA4 VASP HPX RPL13 COX7C STIP1 GCK CD24 H3-3B AHSG CDC34 HSPA8 SELENBP1 RACK1 GAPDH TUBA1C TPT1 RPL37A STBD1 RPS23 GSTP1
FSCN1
